Organism: Mus musculus
Source: Enrichr library TF Perturbations Followed by Expression
Set type: genes differentially expressed after knockdown, knockout, mutation or overexpression of the named gene
Resource: http://www.ncbi.nlm.nih.gov/geo/

Up-regulated or higher (226):
Abhd1, Abi3bp, Abtb2, Ace2, Adamts12, Adamts2, Adat2, Afg2b, Ang, Antxr2, Apod, Aqp1, Arg2, Arsj, Aspn, Atp13a4, Atp6v1b1, B3galt6, B3gnt9, Baiap2l1, Bgn, Bicc1, C1qa, C1qtnf2, C1qtnf3,
Ccdc25, Ccl3, Ccn4, Cdh11, Celf5, Cgref1, Chac1, Cilp, Clec7a, Cnnm2, Col11a1, Col1a1, Col1a2, Col3a1, Col5a1, Col5a2, Col6a1, Col6a2, Col6a3, Colec12, Cpeb1, Cpxm1, Crabp1, Csgalnact1, Csrnp2,
Cst6, Ctsk, Cuedc1, Dbp, Dcn, Ddx3y, Dio2, Dlx2, Dnajb9, Dnmt3l, Dnph1, Dpt, Dusp2, Edn2, Endou, Epgn, Ephx3, Esr1, F2r, Fbln5, Fbn1, Fcgr2b, Fgfbp3, Flg, Fgl2,
Fhod3, Fn1, Fstl1, Gapdhs, Gbe1, Gbp3, Ggct, Gjb2, Gjb6, Gpr176, Gpr35, Grem1, Grem2, Gypc, H2bc18, H4c1, Hao1, Hes1, Hexim1, Higd1c, Hpgds, Hspa2, Ifi44, Ifit1, Ifitm1,
Igf1, Ints1, Itga2, Itgbl1, Itm2a, Ivd, Ivl, Jarid2, Jchain, Kctd4, Kdm1b, Rbp2, Kdm5d, Kif26a, Klf2, Lats1, Ldlrap1, Lgals3bp, Lonrf3, Loxl1, Loxl2, Lrp11, Lrrc15, Lum, Mamdc2,
Manba, Mdm2, Mex3b, Mfrp, Mmp11, Mmp2, Ms4a10, Mst1, Mterf2, Mttp, Mxra8, Mylk, Myo7a, Myzap, Nanos1, Ndrg4, Nppb, Nptx1, Nrep, Olfml2b, Olfml3, Omd, Osgin1, Ostf1, Ovol2,
Pamr1, Pcdhb16, Pcdhb9, Pcnx4, Pcolce, Pdgfra, Pdgfrb, Pla1a, Pla2g4b, Pla2g4f, Pld1, Plekhg1, Pnpla3, Postn, Ppp1r3b, Pramel12, Prr9, Prss22, Prss35, Ptk7, Pxylp1, Rasd1, Dsc1, Rcn3, Rgcc,
Rgs5, Rhob, Rhoj, Rhov, Rps6, Rrad, Rsad2, Tdh, Serping1, Sertad1, Sfrp2, Sirt1, Slc25a16, Slc25a48, Slc2a9, Slc31a2, Slc6a4, Sparcl1, Spon1, Srpx2, Svep1, Syt16, Sytl2, Taf4b, Tcp11l2,
Tent5b, Tent5c, Tfap2c, Tgds, Tgm5, Tinagl1, Tmem154, Tmprss11e, Tnfaip6, Tnfsf9, Tnn, Tprkb, Trex2, Tslp, Ttc22, Ttc28, Ttc9, Ttpa, Tulp4, Usp18, Uty, Vgll3, Vim, Wfdc12, Zfand2a,
Zic1

Down-regulated or lower (226):
Wnt16, Sbno2, Sostdc1, Serhl, Ecm1, Gjb3, Cyp26b1, Cxcl5, Ppp1r14c, Vnn1, Krt79, Il13ra2, Aadac, Il2rg, Fabp7, Sting1, Galnt18, Bora, Ltf, Slc35f3, Ppbp, Noxo1, Clu, Ror2, Ephb1,
Aspa, Prkar2b, Pdgfc, Csn1s1, Calcb, Stra6, Cdca7l, Phgdh, Prkd1, Tk1, Csf3, Mgll, Calhm6, Cadm4, Clca1, Slc39a4, Lmntd1, Flrt1, Enpp1, C3, Tgfb3, Dmrta2, Ltbp2, Afap1l1, Epha7,
Serpine2, Ifi209, Serpinb9, Tmem176a, Gc, Glul, Myef2, Slit2, Pthlh, Parm1, Neil3, Guca2a, Cdc42ep2, Notum, Cers4, Il1a, Evl, Uox, Sox2, Has2, Csrp2, Rgs10, Pcbd1, Mmp9, Nppc,
Gria3, Adgrg2, Tnfaip2, Slc47a1, H19, Fa2h, Cldn7, Trim47, Casp3, Myh1, Acox2, Lpar6, Irx1, Scpep1, Il1r2, Gpld1, Csf2, B4galt6, Mab21l3, Ccl20, Myb, Irx4, Ceacam1, Ctsz, Id4,
Tex15, Eid2, Gjb4, Serpinb7, Wnt3, Pde3b, Ch25h, Rhoc, Igfbp3, Fam81a, Emb, Ptger2, Ppm1h, Prss23, Pkig, Clstn2, Cd74, Arhgap44, Slc1a1, Sox11, Eva1a, Selp, Gadl1, Lpl, Stil,
Alcam, Cbx6, Hoxa9, Fuom, Elovl3, Piwil2, Krt13, Slc27a3, Rpl17, Nrn1, Rerg, Plaur, Fst, Tfpi2, Crisp1, Krt12, Nuak1, Ppp1r14a, Wfdc2, Casp12, Lpar3, Maob, Serpina9, Aldh3a1, Cxcl3,
Ccl2, Schip1, Lyrm4, Far2, Tmem178, Lemd1, Fbxo32, Bhlhb9, Krt15, Mal, Aim2, Rad51b, Slc7a8, Ramp2, F3, Selenbp1, Xist, Hs6st2, Plscr1, Samsn1, Dynap, Hyi, Dlx1, Rbp1, Rnf125,
Cdkn2a, Cxcl2, Olr1, Cyba, Orm1, B4galnt4, Stmn2, Il10, Fabp4, Fgd5, Ncapg2, Dhx16, Fbln7, Tns3, Prom1, Cnksr3, Bfsp1, Ankrd52, Tmem176b, Anxa13, Paox, Rflnb, Ifi211, Sprr3, Sh3bp2,
Adgrg6, Lcn2, Bhlhe22, Emp1, Slc16a7, Artn, Slc38a1, Clca2, Rai14, Grik1, Plch1, Itgb8, Krt18, Ccnd2, Slc16a12, Pglyrp1, Arg1, Igf2bp2, SGO2, Dock11, Sertad4, Spink4, Inhba, Basp1, Slc26a4,
Eif2s1

Gene list: SOX2 KO MOUSE GSE55738 CREEDSID GENE 2990
Study: GSE55738
